Experiment: NEUROD1 KO MOUSE GSE35396 CREEDSID GENE 3091 DOWN
Species: Mus musculus (genes given as human orthologs)
Database: ChEA3 benchmark signatures
Content: genes that go down after a single transcription factor is knocked out, knocked down or overexpressed (GEO study)

Genes (317):
EEA1, ID2, MICAL3, FXYD5, DNAJC7, CTSH, MSN, COL1A2, S100A6, PCOLCE, PDGFRL, GSTA4, TPM4, DAZAP2, ID3, IFI30, PLA2G4A, DHRS3, ZRANB1, IGFBP7, PSME1, GPM6A, TRIM36, YTHDC1, PRELP,
HTRA1, NEDD4, SMAD7, SERPINF1, ATP1A2, MPP4, COL8A2, FURIN, KCNE4, DDX3X, CIRBP, HTR2C, MFAP4, SEPTIN11, PTPRM, EN2, PGAM1, EMB, PCP4, UNC80, CLTC, COL4A2, FLNA, RPGRIP1, RHOB,
LRRC58, ITPR1, MATN2, CARMIL1, LARS1, KCNJ13, BCL6B, NRP1, FOXC2, PPP2R1A, SCARA3, CLDN11, SOSTDC1, FKBP9, SFXN3, FGL2, ANXA5, UPF3B, AKAP12, ACTB, SPINT2, CAV1, SFRP4, SNHG11, CPXM1,
CD163, OLFML3, MMP2, LRIT1, HSPA2, THBS1, FCGRT, GSTM2, PLAGL1, SNED1, PXN, PSMB7, PROS1, TYROBP, SOWAHC, ITM2A, GRN, MPZ, CEP85, IGFBP4, CDH11, CP, ACTA2, PLTP, COPB2,
LRP1, RAPGEF2, THBS2, NEDD8, TGM2, AMPD3, CMTM6, LHFPL6, PDGFRB, CRIP1, LENG8, ELOVL5, MYL12A, TTC13, ESYT2, ANTXR1, ABCG1, VIM, MYADM, SHISA4, RGS5, NUPR1, S100A11, CLEC14A, RDH5,
IGFBP5, MOXD1, FCER1G, LY6E, TMEM88, COL6A3, UNKL, GLTP, SHISA3, ZSCAN26, SFRP2, PLS3, SULF2, COL14A1, TXNIP, MALAT1, CCDC3, COMP, FXYD1, ATP11A, FAM204A, SWI5, IGF1, ECM1, ZFP36L1,
HEXB, FMOD, AGO1, GNAT1, KDM4C, DCN, CD74, DSE, SLC47A1, CYP1B1, ADGRG6, MGP, RHOC, TMED9, GJB2, TRPM3, ITM2B, COL4A1, STAB1, MYL9, SERPINH1, WSB1, ZBTB20, ACTR3, GDF10,
GSN, SLC38A2, PRR32, TPP1, SERPING1, ADGRA2, MMP13, ALPL, CMA1, APLNR, DPY19L4, MXRA8, H19, MAP3K1, GJA1, LMO2, VWF, TEK, MARCKS, KCTD12, SLC16A2, NDRG1, RCN3, IGF2, VAT1L,
IL5, PLPP3, RBM45, HNRNPA0, ITPRIPL2, XIST, CLIC4, SPARC, TMBIM1, APOD, COL1A1, CLIC6, SLC4A10, BRD9, TMEM176A, EFEMP1, TMEM176B, C1QB, NEUROD1, COL6A2, PTGDS, MRC2, RNF213, RECK, CTDSP1,
SLC39A1, B2M, MRC1, CCN2, COL3A1, TIMP2, RAMP2, SPP1, DDR2, EMCN, CALCOCO1, OMD, CNN2, HDAC1, PMP22, POLR2L, PTPRB, CLEC2D, SH3BGRL3, F13A1, COL6A1, SKI, TET2, PRDX1, HNRNPA2B1,
FYCO1, TAGLN, IFITM3, SLC16A9, SLCO1C1, CFH, NEAT1, LBR, STRIP2, EPYC, EPAS1, COL5A2, FOXC1, TGFBI, ACTG1, B4GALT1, COX7A2L, DDX5, OGN, DEK, TPM2, FUS, ACKR1, PKD2, GAS1,
SIX1, BGN, ENO1, ANKRD13A, FAT1, FMO1, HNRNPDL, CPNE1, TJP1, AEBP1, RABGGTB, ABCG2, IFITM2, MDFIC, FSTL1, CXCL12, RBM7, NPTN, SLC26A7, LUM, VCL, CPZ, GBP7, BMPER, F5,
AQP1, RPS19, SMOC1, RNASE4, KLF10, ITFG2, VTN, GPX3, CHSY1, BAG6, NOTCH3, GJB6, SLC38A6, POSTN, FOXD1, FAP, ISLR
